Gene set: XRK3F2_NCI-H1792
Species: Homo sapiens
Database: Harmonizome dataset Tahoe Therapeutics Tahoe 100M Perturbation Atlas
Description: XRK3F2 perturbation in NCI-H1792 cell line (Tahoe Therapeutics)
Set type: drug perturbation
Association: gene-drug perturbation associations by differential expression of gene following drug perturbation
Measurement: gene expression by RNA-seq

Increased expression (100):
GAPDH, FTL, VIM, B2M, SCD, KYNU, EDIL3, SQSTM1, MT2A, IMMP2L, IFI6, RPL31, PARP14, IFI44L, MYC, TRIO, PLEKHA5, RPS8, RPS6, SOD2, RPS29, RPLP1, RPL35A, RPLP0, LDHA,
RPS19, RNF213, NTN4, EIF2AK2, NAP1L1, RPL11, RPS13, PKM, RPL37A, HLA-B, RPL36, SP100, DHRS3, MX2, RPL19, PMEPA1, RPS12, LOC102724023, FNDC3B, COXFA4L3, RPL37, RPL28, LRMDA, IFITM3, EIF1,
IFIT2, RPS23, RPS25, ENO1, RPL23, FBXO32, RPLP2, PCBP2, PLIN2, LHFPL2, STAT1, RPL32, RPS17, IFIT3, RPS27, ISG15, IFI27, RPL9, SLC38A2, RPS3, RAD51B, RPS11, HLA-A, CA12, KSR1,
IFITM1, RPL5, RACK1, TPST1, INTS6, WWOX, PAPPA, RPL12, PLA2G4A, SAMD9L, EXT1, FOXP1, RPS16, MX1, STK38L, PNPT1, MAGI2, HLA-E, RPS21, RPL7, UBC, HEG1, SAMD9, SFTPA2, RPL15

Decreased expression (100):
- CDH13 (cadherin 13)
- CXCL8 (C-X-C motif chemokine ligand 8)
- NAMPT (nicotinamide phosphoribosyltransferase)
- PDE4D (phosphodiesterase 4D)
- HMGA2 (high mobility group AT-hook 2)
- HSP90B1 (heat shock protein 90 beta family member 1)
- STC1 (stanniocalcin 1)
- GOLGA4 (golgin A4)
- EFNA5 (ephrin A5)
- CD55 (CD55 molecule (Cromer blood group))
- APBB2 (amyloid beta precursor protein binding family B member 2)
- FN1 (fibronectin 1)
- USP34 (ubiquitin specific peptidase 34)
- SRGAP1 (SLIT-ROBO Rho GTPase activating protein 1)
- SDK1 (sidekick cell adhesion molecule 1)
- IGFBP3 (insulin like growth factor binding protein 3)
- HSPA5 (heat shock protein family A (Hsp70) member 5)
- RBM39 (RNA binding motif protein 39)
- KDM2A (lysine demethylase 2A)
- RICTOR (RPTOR independent companion of MTOR complex 2)
- AKAP13 (A-kinase anchoring protein 13)
- GRB10 (growth factor receptor bound protein 10)
- P4HB (prolyl 4-hydroxylase subunit beta)
- PTPN12 (protein tyrosine phosphatase non-receptor type 12)
- AKAP12 (A-kinase anchoring protein 12)
- LOX (lysyl oxidase)
- MAP4K4 (mitogen-activated protein kinase kinase kinase kinase 4)
- RABGEF1 (RAB guanine nucleotide exchange factor 1)
- RAB1A (RAB1A, member RAS oncogene family)
- MSRB3 (methionine sulfoxide reductase B3)
- SEC31A (SEC31 homolog A, COPII component)
- MTSS1 (MTSS I-BAR domain containing 1)
- ANTXR2 (ANTXR cell adhesion molecule 2)
- PITPNC1 (phosphatidylinositol transfer protein cytoplasmic 1)
- TFPI2 (tissue factor pathway inhibitor 2)
- ITGA2 (integrin subunit alpha 2)
- FBXL13 (F-box and leucine rich repeat protein 13)
- ERRFI1 (ERBB receptor feedback inhibitor 1)
- COPA (coat protein complex I subunit alpha)
- NRP1 (neuropilin 1)
- IQGAP1 (IQ motif containing GTPase activating protein 1)
- GFPT1 (glutamine--fructose-6-phosphate transaminase 1)
- UBA6 (ubiquitin like modifier activating enzyme 6)
- SERPINE1 (serpin family E member 1)
- AGAP1 (ArfGAP with GTPase domain, ankyrin repeat and PH domain 1)
- ELL2 (elongation factor for RNA polymerase II 2)
- PSD3 (pleckstrin and Sec7 domain containing 3)
- CD44 (CD44 molecule (IN blood group))
- UBR5 (ubiquitin protein ligase E3 component n-recognin 5)
- CALU (calumenin)
- DOCK5 (dedicator of cytokinesis 5)
- ITPR1 (inositol 1,4,5-trisphosphate receptor type 1)
- SRP54 (signal recognition particle 54)
- RBMS3 (RNA binding motif single stranded interacting protein 3)
- ARHGAP5 (Rho GTPase activating protein 5)
- CNOT2 (CCR4-NOT transcription complex subunit 2)
- LMAN1 (lectin, mannose binding 1)
- SEMA3A (semaphorin 3A)
- MON2 (MON2 regulator of endosome-to-Golgi trafficking)
- HDLBP (high density lipoprotein binding protein)
- FAM13A (family with sequence similarity 13 member A)
- FUT8 (fucosyltransferase 8)
- OSMR (oncostatin M receptor)
- RAP1B (RAP1B, member of RAS oncogene family)
- KMT2C (lysine methyltransferase 2C)
- NFAT5 (nuclear factor of activated T cells 5)
- SETD5 (SET domain containing 5)
- JMJD1C (jumonji domain containing 1C)
- TMTC1 (transmembrane O-mannosyltransferase targeting cadherins 1)
- COG5 (component of oligomeric golgi complex 5)
- SLC5A3 (solute carrier family 5 member 3)
- TTC3 (tetratricopeptide repeat domain 3)
- RERE (arginine-glutamic acid dipeptide repeats)
- ARF4 (ARF GTPase 4)
- MACF1 (microtubule actin crosslinking factor 1)
- DNER (delta/notch like EGF repeat containing)
- SEC23A (SEC23 homolog A, COPII component)
- HM13 (histocompatibility minor 13)
- NRG1 (neuregulin 1)
- NPAS2 (neuronal PAS domain protein 2)
- SPAG9 (sperm associated antigen 9)
- RBPJ (recombination signal binding protein for immunoglobulin kappa J region)
- ESYT2 (extended synaptotagmin 2)
- BLZF1 (basic leucine zipper nuclear factor 1)
- ZFC3H1 (zinc finger C3H1-type containing)
- BIRC6 (baculoviral IAP repeat containing 6)
- FAM107B (family with sequence similarity 107 member B)
- KANSL1 (KAT8 regulatory NSL complex subunit 1)
- SEC24A (SEC24 homolog A, COPII component)
- ABCA1 (ATP binding cassette subfamily A member 1)
- DLG1 (discs large MAGUK scaffold protein 1)
- ZFAND3 (zinc finger AN1-type containing 3)
- JARID2 (jumonji and AT-rich interaction domain containing 2)
- NAV3 (neuron navigator 3)
- KCNMA1 (potassium calcium-activated channel subfamily M alpha 1)
- OXSR1 (oxidative stress responsive kinase 1)
- SEC24D (SEC24 homolog D, COPII component)
- PYGL (glycogen phosphorylase L)
- KMT2E (lysine methyltransferase 2E (inactive))
- TAS2R14 (taste 2 receptor member 14)
